Nafamostat (mesylate)_hTERT-HPNE
Homo sapiens, Harmonizome dataset Tahoe Therapeutics Tahoe 100M Perturbation Atlas

Nafamostat (mesylate) perturbation in hTERT-HPNE cell line (Tahoe Therapeutics)

Set type: drug perturbation
Association: gene-drug perturbation associations by differential expression of gene following drug perturbation
Measurement: gene expression by RNA-seq

Increased expression (100):
AKAP12, INHBA, HIPK2, RPL4, PDE4D, EIF1, HMGA2, ASPH, HSP90AB1, PTMA, ARHGAP21, MMAB, RPS3, HLA-A, NPM1, RPS6, ERRFI1, RPS2, SPTBN1, UACA, RABGEF1, RBM39, AKAP9, RPS12, OSMR,
EXT1, CALR, DCBLD2, ANKRD11, GBE1, EIF3A, MACF1, RPL12, FNDC3A, HMGB2, HNRNPDL, TMF1, NAA16, RPL26, SIPA1L1, RPL17-C18orf32, PRRC2C, EGR1, HSP90B1, ADAMTS6, DSCAM, NAP1L1, LRRFIP1, NR4A3, RRBP1,
KCNMA1, VMP1, ZSWIM6, DNER, KLF7, PITPNC1, RPL18, NFE2L1, IGFBP7, ANKRD28, SENP5, TPM3, STC2, LOX, KLF6, HGS, RPS18, RPS15A, BOD1L1, LTBP1, ZFAND3, RPL37A, ERC1, TMSB4X, TLN1,
TFPI, ETS1, CALM2, ATF4, SBF2, RPL5, WNT2B, EZR, SET, RPS17, SCFD1, STXBP5, TAF1D, HDLBP, ENO1, CD55, RPL36, GDI2, PPP1R15A, MYO9A, ARIH1, RPL35A, CCDC47, RACK1, RAI1

Decreased expression (100):
GAPDH, FN1, NDRG1, STC1, COL6A1, MMP1, CXCL8, COL6A3, P4HB, LIMS1, SOD2, SPARC, LDHA, PDIA3, CD44, POTEF, HILPDA, ADM, ATP13A3, ERO1A, ABI3BP, ADAM9, CALU, P4HA1, SERPINE1,
PKM, MAP4K5, HLA-B, PRKG1, PHLDA1, VEGFA, IER3, NPTX1, TMEM165, MMP12, MYO10, RBPJ, PABPC1, COL1A2, MEIS1, TFPI2, SLC2A3, WDR45B, HIVEP2, TIMP2, TPT1, IGF2, IL6, AHNAK, SETD5,
FAM13A, UBC, IFIT2, EMP1, VDAC1, BTG1, REV3L, TRIO, EHD2, CYB5R3, RHOA, RNF145, RPS23, TAOK1, DEK, PHIP, RAB1A, ANXA5, ZCCHC7, MARCKS, SEMA5A, SNX9, FOSL1, COL8A1, IFIT3,
SFTPA2, USP3, ATP5F1B, PTP4A1, MRPS6, PDE3A, RICTOR, WASF2, GNB1, PPIB, CSDE1, KIF13A, HSPB6, CALD1, PPDPF, RPLP0, SPAG9, ZEB2, ALCAM, CCNI, FAM162A, NUP58, CLIC4, MSANTD3, MED13L
